Nitrofural
Homo sapiens, Enrichr library LINCS L1000 Chem Pert Consensus Sigs

Set type: genes differentially expressed after treatment with a drug or compound
Resource: https://maayanlab.cloud/sigcom-lincs/#/Download

Up-regulated or higher (247):
A2M, ABCC1, ACOT7, ACTN4, ADD3, ADGRG2, ADIRF, ADM, ADO, AKR7A3, ALB, ALCAM, ALDOB, ANXA1, ANXA10, ANXA3, ANXA4, ASAP2, AZGP1, BCL2L1, BEX1, BHLHE41, BIK, BIRC2, BIRC3,
BRD4, C1R, C1S, C2CD5, CA2, CADPS2, CALML5, CAMK2N1, CAPNS1, CCDC92, CD40, CDKN1A, CEACAM5, CFH, CHAC1, CHI3L1, CHN2, CHPT1, CHST2, CLC, CLU, COL1A2, COL6A3, COX7A1, CPE,
CRISP3, CRYBG1, CXCL12, CXCL14, CXCL9, CYP1B1, CYP4F3, DDIT4, DEPP1, DNAJA3, DPEP1, DUSP5, E2F2, EGR2, EIF1AY, EIF3D, ELOVL2, ENOPH1, ENPP2, ERAP1, ERLIN1, ERLIN2, FBP1, FCHO1, FGF13,
FGFR1, FGFR3, FRZB, FXYD2, FXYD3, FXYD5, G0S2, GABRE, GABRP, GALNT6, GALNT7, GDF15, GOLGA8H, GOLM1, GPI, GPNMB, GRB7, GREM1, GSTM3, HIRA, HK2, HMGA1, HMGN5, HSD17B11, IARS2,
IFI27, IFI30, IL32, INSIG1, INTS13, ITGAM, ITPR2, ITPR3, JCHAIN, JMJD6, KCNN4, KDM5D, KIAA0930, KLF4, KRT17, KRT8, L1TD1, LAMP1, LANCL1, LAP3, LARP6, LDLRAD4, LGALS4, LMO2, LPAR1,
LRRFIP1, LSM5, LY75, MAFB, MET, MGAM, MGLL, MGP, MICALL2, MMP1, MMP12, MMP3, MMP7, MMP9, MRPS35, MSLN, MT1E, MT1G, MT1H, MT1X, MTCL1, MUC5B, MXI1, MXRA7, MYBL1,
MYBPC1, NFE2L3, NME3, NPY1R, NR1H3, NRN1, NT5E, NTRK2, NUPR1, OLFM4, OSBPL3, PALLD, PCK2, PCOLCE2, PDE1A, PDLIM4, PDPK1, PDZD8, PHLDA1, PLAAT4, PLBD1, PLEKHA5, PLXNB2, PMEPA1, POLR2I,
POU2AF1, PPDPF, PPFIBP2, PRKCSH, PRODH, PRR4, PRSS3, PSMB9, PTGES, PVALB, QPCT, RAP1GAP, RAPGEF2, RBM47, RND3, RRP8, S100P, SCG5, SCML1, SDC4, SERPINA1, SERPINA5, SERPINB5, SH3BP4, SLC12A2,
SLC2A10, SLC39A14, SLC4A4, SLC7A1, SLCO3A1, SMAD6, SNAP25, SOCS1, SORD, SOX9, SPINK1, SPINT1, SPRY2, SQOR, SRGN, SSPN, STC2, STEAP3, STK39, SUPV3L1, SUV39H1, TAF1D, TAP1, TBX3, TFF1,
TFPI, TGFBI, THOC2, TKT, TM9SF3, TMED3, TMEM176B, TMT1A, TNFAIP6, TOX, TPD52, TRAF5, TRIB2, TSPAN8, UBE2E3, VCAM1, VCL, WDR45, WDTC1, WEE1, ZBTB18, ZNF302

Down-regulated or lower (244):
ABCA8, ACOT9, ACTC1, ADA, ADCY2, ADGRE1, ADGRL2, ADH1B, ADIPOQ, AGT, AHSA1, AK1, AKR1C2, ALDH3A2, AP1S2, ASCL1, ATF7IP, ATP5F1C, AURKB, BAG2, BCHE, BMPR2, BPIFA1, C6, CAP2,
CAPN7, CBX1, CCL18, CCR2, CCR7, CD36, CD4, CDC123, CDH19, CDH2, CDH3, CES1, CHD7, CIDEC, CITED2, CKB, CLDN1, CLEC2B, CNPY3, COL4A5, COL5A2, CREB3L2, CRYAB, CX3CR1, CXADR,
CYC1, CYP4B1, DAPK1, DCBLD2, DCT, DFFA, DHRS2, DOCK4, DUSP1, EAPP, EFNB3, EIF4A3, EIF5, ELAVL1, EMX2, EVI5, EXOC5, F2R, FAM107A, FERMT2, FGFBP1, FLRT3, FMO2, FOXK2, FPGS,
FRMD4B, FZD2, GAB2, GATA6, GDI2, GNAL, GPR161, GPX3, GPX7, GRB2, GRWD1, GSTA4, GTPBP4, HACD1, HAS2, HCLS1, HDC, HIPK3, HLA-DQB1, HLX, HMGB3, HOXB2, HP1BP3, HPGD, HS3ST1,
HSD3B2, HSPA1A, HSPA6, ID2, IFIT1, IL10RA, IL1RAP, IL6ST, IRX5, ITGAL, JPT1, KCTD20, KIF1B, LAMB1, LAMP5, LAPTM4B, LASP1, LPL, LRRC32, LRRN3, LSS, MAGEA12, MAMLD1, MAP3K1, MAP7,
MBOAT7, MBP, MCM10, ME1, MEIS2, MELK, MFAP2, MICAL2, MLH1, MPZL2, MRPS16, MS4A6A, MSRB2, MYCBP, MYD88, NCAM1, NDUFB2, NGRN, NHERF1, NNAT, NR4A2, NREP, NSG1, NT5DC2, NXN,
ODC1, OPCML, P2RX4, PAFAH1B1, PDGFC, PEG10, PFN2, PHACTR2, PIK3CD, PKNOX2, PLIN1, PLOD2, PLOD3, PLP1, PMM2, PNMA1, PNMA8A, PON3, PPP2R5E, PRAME, PRL, PSMA3, PSMC6, PSMD2, PTBP3,
PTPRG, PUF60, QKI, RAD51C, RBKS, RBP1, RBP4, RDX, RHOBTB3, RPA1, RSU1, SAMHD1, SCGB1A1, SELENOT, SERPINB2, SERPINF1, SERPINH1, SFTPB, SFTPC, SGCB, SLC1A3, SLC25A24, SLC26A2, SNCA, SNRNP70,
SNRPB, SNTB1, SNX11, SOSTDC1, SOX11, SPON1, SPR, SPTSSA, SRC, SRSF1, SRSF10, SS18, SSR1, STAM, SUMO3, SVIL, TCF4, TDO2, TENM4, TENT5A, TFPI2, TGFBR2, TGFBR3, TLK2, TM7SF2,
TMEM230, TMEM50B, TNNC1, TOP2B, TTC39A, TXNDC9, TYR, TYRP1, UBL3, UCP2, UEVLD, VCAN, VIPR1, VTCN1, WDR7, WT1, WWC2, YME1L1, ZNF331
